Organism: Homo sapiens
Source: Harmonizome dataset LINCS L1000 CMAP Chemical Perturbation Consensus Signatures
Set type: small molecule perturbation
Association: gene-small molecule associations by differential expression of gene following small molecule perturbation
Measurement: gene expression by L1000 assay

Increased expression (241):
RPL32, RPL37A, EBI3, CHN1, JPT2, RPS18, IL18R1, CBR3, NEDD9, P2RX4, ACSF2, SYNPO, FEZ2, PTPRU, SLC39A8, PECR, BPIFA1, PIAS3, TGM2, EIF5B, GFRA3, MCCC1, FYCO1, RPL23A, DNAH3,
LAMP3, MIPEP, ANO10, HCP5, EPAS1, NAAA, DCBLD2, CYP1A1, LGALS14, CST6, MELTF, BPHL, SACS, SCARB1, MARCHF6, PAAF1, MCUR1, AQP6, EFEMP1, KANK3, ITPR2, ARIH1, PIGZ, ZFHX3, PREP,
RFX5, TAF6L, DRAM1, TAL1, PTPN14, HERC2, CCL22, MAST4, AGER, SLC6A4, TBC1D17, USP39, XRCC1, PSMB9, SCGB1A1, ZNF428, SMPDL3B, GPER1, SFTPB, GFOD1, TPSD1, TDP1, DOCK1, PAOX, ITPKC,
TRAF1, ASAP2, CD19, PSMB8, IRGQ, TMEM8B, TRPV4, ADCY6, HERC1, HLA-DQB2, WFDC2, CCDC170, C11orf16, SV2C, EFR3A, MAN2B2, WNT7A, TMEM140, ALAD, DEPP1, GOLGA2P5, MICA, LIMS1, LMX1B, RPL31,
AP2B1, RNF8, DENND1C, MTUS1, PIK3C2B, MBL1P, BIRC3, PPT2, SFTPA2, ZMAT3, IL1R1, UBAP2, ASCC3, VPS13B, CARMIL1, TM7SF2, SEC14L1, PEX2, SIX3, MDC1, HLA-E, WRN, TEX28, CDKL2, CROCC,
ARHGEF3, GUCY1B2, TEX261, SNX19, DBH, RPS10, C22orf31, TAPBP, EEF1A1, USP4, CACFD1, FMO3, KIF23, SF3B4, IL21R, RPL19, NDUFAF3, DST, LRBA, HOXB7, A4GALT, MTOR, ITPR3, MDN1, MATN1,
TAP1, REPS2, FCN3, PLXNA3, SCN5A, SMARCD2, HTRA2, TAPBPL, MECR, RIPK4, HABP4, DAG1, RPL41, UBXN4, HLA-DMA, CRYBB3, MFAP2, TCP11L1, CTPS2, DVL3, PRRG2, PHACTR4, GJC1, TMEM131L, C1GALT1C1,
FKBP1B, HAAO, AKT1, STRA6, ATXN3, CDK2, RPLP0, OTOF, DARS2, SLC66A1, IFI44, SFTPD, CRYGC, ZFYVE21, WNT11, ALDH18A1, FOXN3, ARHGEF5, FGF18, CDX4, EPB41L4A, POU3F1, SMAD6, RANBP2, BMP3,
SLC34A2, UBASH3A, PRPF31, HOXA5, NPR2, RFX2, GALNT10, IL17RC, GPR143, DUOX1, EXOSC10, PAM, CDC14A, HTATSF1, MYH7B, SCNN1B, RRAS, FUT2, CYP4F12, IHH, MCC, RPL4, ALPL, ADAMTS8, RPL13A,
PPIEL, NCKIPSD, SIX1, HMBOX1, BTN3A3, WIF1, HOXC8, THEMIS2, IDH3G, CYTH3, MYLIP, BDH2, VGLL1, LTBP2, IGFBP2, ITGB8

Decreased expression (294):
SH3GL2, KCNB1, NLRP3, IFNA10, IFNA4, TCEAL2, IFNA21, IFNA16, SLITRK2, LRRTM4, KLF2, RIT2, IFNA14, DPY19L2P2, SEMG1, OLFM4, RFPL3, GPR85, OR2B2, DGKB, FXYD6, ST8SIA1, HTR2A, DLG2, KRTAP4-7,
FPR2, ZFP37, FAM13C, OPCML, CADPS, ELAVL4, RASGRP2, KIAA0408, TRPA1, ZC4H2, B3GALT2, GRM6, CADM3, ACTC1, MMP1, MAGEA8, CNKSR2, LRIF1, CCDC177, KRT34, RIC3, IL1RN, ZNF675, BAHCC1, NAA50,
CCDC144A, GTPBP10, H2AZ1, PDS5B, KCNN2, EPPIN, MSTN, CYLC1, ADCYAP1, SRPK2, NR1I2, GPR19, MGAT4C, PPP4R3B, GABRA1, H2AX, CUL5, NOL4, DCX, TLR8, KIF1A, DOC2A, ELSPBP1, CFL1, MIR9-1HG,
KBTBD11, TAS2R16, NUDT11, SPP1, SP4, PCDHA2, VIP, NALF1, RFPL1S, NAP1L2, ZNF492, TGIF1, SLC26A4, ADAMTS20, NKX2-2, CBLN1, GABRB1, TSHR, LDLRAD4, SPATA31F2P, LAIR1, IAPP, PARP8, NAMPT, ATG10,
PMFBP1, KRT20, PLCXD1, DCK, ZFY, CNN1, MPO, CDH10, SLC2A3, DUSP6, ITPR1, LPAR4, AMELX, OR6A2, CRISP1, CEACAM7, SERPINB5, YRDC, MAPK10, CCDC121, SYCP1, PKDREJ, BLZF1, PTN, CALCB,
PIK3C2G, AGTR2, PPBPP2, HPCAL4, EIPR1, FBXL14, ADCY10, RAG2, DCLK2, ZIC3, RPE65, TRPC4, PLCH1, KCNMB1, SGCG, SEC61G, CDC34, PRKG1, WWOX, KCNJ16, NLGN4X, PPM1E, CA10, DPYSL4, LY6H,
HRH4, STMN2, LGALS4, GMEB2, RPH3A, PRR13, S100A12, SPINK4, ADAM22, CTAGE1, ACTG2, ADAMTS6, ANKRD34C, CADPS2, BTBD8, PIK3CG, SLC17A6, C1orf21, ZNF107, CSPG5, ZKSCAN7, PMCHL1, GGA1, CD5, CYRIA,
C5AR1, OR2W1, IL1A, SCAMP5, HOXD13, ZNF280A, CRMP1, GPR17, ZFP36, NFASC, MCF2L2, PHF14, SIRPB1, IFNA7, DUOX2, G0S2, COX7C, ZNF507, RAVER2, FCN1, ST3GAL6, ADGRB3, SOCS6, SEMG2, PEX12,
DGKG, LEFTY1, PHLDA1, SLC8A2, NME1, FUT9, S100A7, NPPB, FAM204A, KCND3, TUFM, HBB, PIWIL1, GAN, LGR4, ARMCX1, PDZRN4, SIGLEC15, GRIN2B, SLC17A7, PPARGC1A, COLEC10, MTMR8, MNDA, CRB1,
SQOR, CDY1, GABRA6, TUBA1B, DDX3Y, PLBD1, NLGN4Y, RANBP1, GSTM4, NAP1L3, LIPG, GREM1, RERGL, CEACAM8, LSAMP, CACNA1A, HRK, PPEF2, SLC30A4, ADAM7, TLL1, TMEM38B, NR0B1, SERPINB2, PADI4,
AAK1, FRMPD4, ECSIT, TESC, ADGRL4, LHCGR, RNF19B, TSPAN2, TTC33, DCC, ANAPC13, KERA, MAML3, GPX5, MAK16, PFKFB2, ERBB4, TMED2, PSMA7, NSUN7, PTTG1, TMEM186, ACVR2B-AS1, ATP8B4, USP2,
TMED7, CDH9, DHDDS, ATP5MG, MSL1, DACT1, THUMPD1, S100A14, RNF128, SCN1A, FGF14, ADAP1, PRR5L, TRIB3, ADGRG3, CD28, EHD1, MYBPH, ADGRA3

Gene list: BRD-K60188481
